Organism: Homo sapiens
Source: Harmonizome dataset CMAP Signatures of Differentially Expressed Genes for Small Molecules
Set type: small molecule perturbation
Association: gene-small molecule associations by differential expression of gene following small molecule perturbation
Measurement: gene expression by microarray

Increased expression (99):
- FBP1 (fructose-bisphosphatase 1)
- SLC16A3 (solute carrier family 16 member 3)
- PHF20L1 (PHD finger protein 20 like 1)
- PORCN (porcupine O-acyltransferase)
- MED28 (mediator complex subunit 28)
- ADRA1A (adrenoceptor alpha 1A)
- RNASE3 (ribonuclease A family member 3)
- RIPOR1 (RHO family interacting cell polarization regulator 1)
- SEC14L4 (SEC14 like lipid binding 4)
- PDLIM1 (PDZ and LIM domain 1)
- C1QTNF3 (C1q and TNF related 3)
- FCGR1A (Fc gamma receptor Ia)
- BTG2 (BTG anti-proliferation factor 2)
- XIAP (X-linked inhibitor of apoptosis)
- HLA-DPA1 (major histocompatibility complex, class II, DP alpha 1)
- MAPK7 (mitogen-activated protein kinase 7)
- RPL23AP7 (ribosomal protein L23a pseudogene 7)
- MTHFR (methylenetetrahydrofolate reductase)
- PMS2P3 (PMS1 homolog 2, mismatch repair system component pseudogene 3)
- TAPBP (TAP binding protein)
- NDUFA5 (NADH:ubiquinone oxidoreductase subunit A5)
- TGFB1 (transforming growth factor beta 1)
- EIF1 (eukaryotic translation initiation factor 1)
- COQ7 (coenzyme Q7, hydroxylase)
- PBXIP1 (PBX homeobox interacting protein 1)
- SIGLEC5 (sialic acid binding Ig like lectin 5)
- MAP3K8 (mitogen-activated protein kinase kinase kinase 8)
- MANSC1 (MANSC domain containing 1)
- SRR (serine racemase)
- LPAR1 (lysophosphatidic acid receptor 1)
- RND1 (Rho family GTPase 1)
- BTN3A1 (butyrophilin subfamily 3 member A1)
- YWHAH-AS1 (YWHAH antisense RNA 1)
- NTNG1 (netrin G1)
- BMP8B (bone morphogenetic protein 8b)
- N4BP2L2-IT2 (N4BPL2 intronic transcript 2)
- SPTAN1 (spectrin alpha, non-erythrocytic 1)
- TNFRSF12A (TNF receptor superfamily member 12A)
- TCP11L1 (t-complex 11 like 1)
- MAPK1IP1L (mitogen-activated protein kinase 1 interacting protein 1 like)
- SENP7 (SUMO specific peptidase 7)
- MAPK8IP3 (mitogen-activated protein kinase 8 interacting protein 3)
- ST14 (ST14 transmembrane serine protease matriptase)
- ATP2A3 (ATPase sarcoplasmic/endoplasmic reticulum Ca2+ transporting 3)
- IFNB1 (interferon beta 1)
- MBNL2 (muscleblind like splicing regulator 2)
- TRPS1 (transcriptional repressor GATA binding 1)
- APBB2 (amyloid beta precursor protein binding family B member 2)
- SLC25A30 (solute carrier family 25 member 30)
- COL9A2 (collagen type IX alpha 2 chain)
- NCKAP1L (NCK associated protein 1 like)
- B4GALT6 (beta-1,4-galactosyltransferase 6)
- ITGB5 (integrin subunit beta 5)
- ABHD2 (abhydrolase domain containing 2, acylglycerol lipase)
- TCF7L2 (transcription factor 7 like 2)
- PKP1 (plakophilin 1)
- APAF1 (apoptotic peptidase activating factor 1)
- DZANK1 (double zinc ribbon and ankyrin repeat domains 1)
- ZNF446 (zinc finger protein 446)
- POFUT1 (protein O-fucosyltransferase 1)
- PECR (peroxisomal trans-2-enoyl-CoA reductase)
- TRD (T cell receptor delta locus)
- HLA-DMA (major histocompatibility complex, class II, DM alpha)
- ZNF76 (zinc finger protein 76)
- ODAD2 (outer dynein arm docking complex subunit 2)
- TENT5C (terminal nucleotidyltransferase 5C)
- SIDT2 (SID1 transmembrane family member 2)
- PCSK6 (proprotein convertase subtilisin/kexin type 6)
- AEN (apoptosis enhancing nuclease)
- ZER1 (zyg-11 related cell cycle regulator)
- CALCR (calcitonin receptor)
- DENND5B (DENN domain containing 5B)
- PLXDC1 (plexin domain containing 1)
- STX2 (syntaxin 2)
- MYH14 (myosin heavy chain 14)
- PVR (PVR cell adhesion molecule)
- PDE4D (phosphodiesterase 4D)
- ING1 (inhibitor of growth family member 1)
- MDM2 (MDM2 proto-oncogene)
- ELAC1 (elaC ribonuclease Z 1)
- ADH1B (alcohol dehydrogenase 1B (class I), beta polypeptide)
- KLF3 (KLF transcription factor 3)
- CDC42 (cell division cycle 42)
- GLRX3 (glutaredoxin 3)
- SMAD5 (SMAD family member 5)
- ALDH4A1 (aldehyde dehydrogenase 4 family member A1)
- CASZ1 (castor zinc finger 1)
- PER3 (period circadian regulator 3)
- AHNAK (AHNAK nucleoprotein)
- SLC11A1 (solute carrier family 11 member 1)
- PLD1 (phospholipase D1)
- RPL23AP32 (ribosomal protein L23a pseudogene 32)
- ING4 (inhibitor of growth family member 4)
- CDC14A (cell division cycle 14A)
- BBS9 (Bardet-Biedl syndrome 9)
- APP (amyloid beta precursor protein)
- TBC1D9 (TBC1 domain family member 9)
- ZFTRAF1 (zinc finger TRAF-type and ring finger containing 1)
- TUBA4B (tubulin alpha 4b)

Decreased expression (96):
ADORA3 AMDHD2 AP5S1 ARHGEF10L ARHGEF3 ATAT1 BBOF1 BSPRY C1orf56 CABP2 CCDC57 CD9 CDH10 CDHR2 CDR2L CHRNA5 CNR2 CRISPLD2 CROT CST1 DBF4B DECR2 DNAH17 EDAR EPHB6
EXO5 FAM120C FAM131A FAM13C FCGR3B FCGRT FKBP5 FOXRED2 FRMPD1 GIPR GJA1 GNG7 GSDMD GUCY1B2 H2BC15 H2BC8 HAMP HRH2 IFIT1 IFT140 IFT81 IGF2BP2 IQSEC2 KCNA6 KCNK5
KHDRBS2 KLF1 KLHL36 KRT81 LGALS4 MAP3K20 MEGF8 MGP MTSS2 MYBPH MYO1E MYOC NACA2 NAG18 NECAB3 NOTCH4 OLR1 OPA3 PCDH12 PIP POM121 PPT2 PRO2964 PRSS21 RANBP17
RAPGEFL1 RASAL1 RNF25 SCUBE3 SIL1 SIRT6 SMR3A SPATA1 SPEF1 SPINK2 SPTLC3 STEAP4 TAF13 TESPA1 TMEM212 TRIM45 TSNAXIP1 VEGFC ZBTB22 ZCWPW1 ZNF862

Gene set: butamben-2531
